Gene list: Changed Genes In Control Neurons Vs DCLK3<WT> Overexpressing Neurons GSE104091
Species: Mus musculus
Database: Enrichr library HDSigDB Mouse 2021
Study: GSE104091
Set type: gene signatures collected for Huntington's disease research
Resource: https://www.hdinhd.org/

Genes (19):
Hs3st3b1, Nusap1, Gfap, Timp3, Col9a3, Ifi44l, H3c6, Rem2, H3c13, Syngr3, Wwtr1, Sox9, Ntsr1, Notch1, Slc1a3, Rgs8, Fgfbp3, Mybl2, Hs3st3a1
